Gene list: Cytarabine_NCI-H2030
Species: Homo sapiens
Database: Harmonizome dataset Tahoe Therapeutics Tahoe 100M Perturbation Atlas
Description: Cytarabine perturbation in NCI-H2030 cell line (Tahoe Therapeutics)
Set type: drug perturbation
Association: gene-drug perturbation associations by differential expression of gene following drug perturbation
Measurement: gene expression by RNA-seq

Increased expression (100):
- ERO1A (endoplasmic reticulum oxidoreductase 1 alpha)
- HSP90AA1 (heat shock protein 90 alpha family class A member 1)
- VIM (vimentin)
- ACTG1 (actin gamma 1)
- CXCL8 (C-X-C motif chemokine ligand 8)
- HSP90AB1 (heat shock protein 90 alpha family class B member 1)
- TFPI2 (tissue factor pathway inhibitor 2)
- EEF2 (eukaryotic translation elongation factor 2)
- PLOD2 (procollagen-lysine,2-oxoglutarate 5-dioxygenase 2)
- POTEF (POTE ankyrin domain family member F)
- PDIA6 (protein disulfide isomerase family A member 6)
- TPD52 (tumor protein D52)
- ELL2 (elongation factor for RNA polymerase II 2)
- STAT3 (signal transducer and activator of transcription 3)
- UGCG (UDP-glucose ceramide glucosyltransferase)
- PRKDC (protein kinase, DNA-activated, catalytic subunit)
- GPRC5A (G protein-coupled receptor class C group 5 member A)
- SLC38A2 (solute carrier family 38 member 2)
- BHLHE40 (basic helix-loop-helix family member e40)
- NQO1 (NAD(P)H quinone dehydrogenase 1)
- CCT5 (chaperonin containing TCP1 subunit 5)
- PLS3 (plastin 3)
- SYNE2 (spectrin repeat containing nuclear envelope protein 2)
- TFG (trafficking from ER to golgi regulator)
- EIF1 (eukaryotic translation initiation factor 1)
- TPM4 (tropomyosin 4)
- THBS1 (thrombospondin 1)
- KLF6 (KLF transcription factor 6)
- MKLN1 (muskelin 1)
- PSMD14 (proteasome 26S subunit, non-ATPase 14)
- PRR16 (proline rich 16)
- RNF145 (ring finger protein 145)
- IL6 (interleukin 6)
- FMNL2 (formin like 2)
- HSPD1 (heat shock protein family D (Hsp60) member 1)
- VEZT (vezatin, adherens junctions transmembrane protein)
- SMURF2 (SMAD specific E3 ubiquitin protein ligase 2)
- FAM168A (family with sequence similarity 168 member A)
- NEGR1 (neuronal growth regulator 1)
- CHN1 (chimerin 1)
- COPA (coat protein complex I subunit alpha)
- HDAC9 (histone deacetylase 9)
- SERPINE2 (serpin family E member 2)
- AHR (aryl hydrocarbon receptor)
- GNAS (GNAS complex locus)
- LDHA (lactate dehydrogenase A)
- DEK (DEK proto-oncogene)
- PAWR (pro-apoptotic WT1 regulator)
- YME1L1 (YME1 like 1 ATPase)
- WDR43 (WD repeat domain 43)
- NAP1L1 (nucleosome assembly protein 1 like 1)
- IST1 (IST1 factor associated with ESCRT-III)
- FNBP1L (formin binding protein 1 like)
- ENO1 (enolase 1)
- S100A10 (S100 calcium binding protein A10)
- S100A6 (S100 calcium binding protein A6)
- DST (dystonin)
- DNMT1 (DNA methyltransferase 1)
- RERE (arginine-glutamic acid dipeptide repeats)
- MITF (melanocyte inducing transcription factor)
- KCNMA1 (potassium calcium-activated channel subfamily M alpha 1)
- ASAP1 (ArfGAP with SH3 domain, ankyrin repeat and PH domain 1)
- IGF2 (insulin like growth factor 2)
- FLNB (filamin B)
- RBPJ (recombination signal binding protein for immunoglobulin kappa J region)
- SEMA3A (semaphorin 3A)
- ARHGAP12 (Rho GTPase activating protein 12)
- SRGN (serglycin)
- SLC4A7 (solute carrier family 4 member 7)
- XRCC5 (X-ray repair cross complementing 5)
- MORF4L1 (mortality factor 4 like 1)
- PA2G4 (proliferation-associated 2G4)
- PRRC1 (proline rich coiled-coil 1)
- PAFAH1B2 (platelet activating factor acetylhydrolase 1b catalytic subunit 2)
- ANXA1 (annexin A1)
- PTPRJ (protein tyrosine phosphatase receptor type J)
- RBM25 (RNA binding motif protein 25)
- ADAM17 (ADAM metallopeptidase domain 17)
- DHX15 (DEAH-box helicase 15)
- PDLIM5 (PDZ and LIM domain 5)
- ANKRD11 (ankyrin repeat domain 11)
- CD109 (CD109 molecule)
- RAB18 (RAB18, member RAS oncogene family)
- MTMR3 (myotubularin related protein 3)
- CYP1B1 (cytochrome P450 family 1 subfamily B member 1)
- PABPC1 (poly(A) binding protein cytoplasmic 1)
- NHS (NHS actin remodeling regulator)
- KMT2E (lysine methyltransferase 2E (inactive))
- SEPTIN7 (septin 7)
- KCNQ5 (potassium voltage-gated channel subfamily Q member 5)
- PHLDB2 (pleckstrin homology like domain family B member 2)
- YWHAE (tyrosine 3-monooxygenase/tryptophan 5-monooxygenase activation protein epsilon)
- DYNC1H1 (dynein cytoplasmic 1 heavy chain 1)
- MTHFD2 (methylenetetrahydrofolate dehydrogenase (NADP+ dependent) 2, methenyltetrahydrofolate cyclohydrolase)
- DCAF5 (DDB1 and CUL4 associated factor 5)
- TPR (translocated promoter region, nuclear basket protein)
- ANP32A (acidic nuclear phosphoprotein 32 family member A)
- PSMC6 (proteasome 26S subunit, ATPase 6)
- CCL2 (C-C motif chemokine ligand 2)
- WDR36 (WD repeat domain 36)

Decreased expression (100):
- PM20D1 (peptidase M20 domain containing 1)
- GRAMD1B (GRAM domain containing 1B)
- PDE4D (phosphodiesterase 4D)
- TM4SF1 (transmembrane 4 L six family member 1)
- MT2A (metallothionein 2A)
- DSCAM (DS cell adhesion molecule)
- RPL19 (ribosomal protein L19)
- RPS2 (ribosomal protein S2)
- HSPA8 (heat shock protein family A (Hsp70) member 8)
- HNRNPH1 (heterogeneous nuclear ribonucleoprotein H1)
- BRD2 (bromodomain containing 2)
- FTL (ferritin light chain)
- ITGB1 (integrin subunit beta 1)
- WWOX (WW domain containing oxidoreductase)
- USP34 (ubiquitin specific peptidase 34)
- TMSB10 (thymosin beta 10)
- HIVEP2 (HIVEP zinc finger 2)
- PTP4A1 (protein tyrosine phosphatase 4A1)
- HNRNPA2B1 (heterogeneous nuclear ribonucleoprotein A2/B1)
- SEMA3C (semaphorin 3C)
- CFLAR (CASP8 and FADD like apoptosis regulator)
- ABL2 (ABL proto-oncogene 2, non-receptor tyrosine kinase)
- LANCL1 (LanC like glutathione S-transferase 1)
- CMIP (c-Maf inducing protein)
- ASPH (aspartate beta-hydroxylase)
- HSP90B1 (heat shock protein 90 beta family member 1)
- EGR1 (early growth response 1)
- VPS13B (vacuolar protein sorting 13 homolog B)
- ARID1B (AT-rich interaction domain 1B)
- NIPBL (NIPBL cohesin loading factor)
- RBM39 (RNA binding motif protein 39)
- GLS2 (glutaminase 2)
- CENPF (centromere protein F)
- NFE2L2 (NFE2 like bZIP transcription factor 2)
- POLR2A (RNA polymerase II subunit A)
- AURKA (aurora kinase A)
- ADAR (adenosine deaminase RNA specific)
- KANSL1L (KAT8 regulatory NSL complex subunit 1 like)
- MARK3 (microtubule affinity regulating kinase 3)
- RPLP1 (ribosomal protein lateral stalk subunit P1)
- HNRNPA1 (heterogeneous nuclear ribonucleoprotein A1)
- RTN4 (reticulon 4)
- CCT3 (chaperonin containing TCP1 subunit 3)
- PITPNC1 (phosphatidylinositol transfer protein cytoplasmic 1)
- ARIH1 (ariadne RBR E3 ubiquitin protein ligase 1)
- ATP5F1B (ATP synthase F1 subunit beta)
- LOC112694756 (uncharaterized LOC112694756)
- NR4A2 (nuclear receptor subfamily 4 group A member 2)
- TBC1D8 (TBC1 domain family member 8)
- FNDC3B (fibronectin type III domain containing 3B)
- RB1CC1 (RB1 inducible coiled-coil 1)
- MCL1 (MCL1 apoptosis regulator, BCL2 family member)
- ATP11A (ATPase phospholipid transporting 11A)
- TXNRD1 (thioredoxin reductase 1)
- UBR5 (ubiquitin protein ligase E3 component n-recognin 5)
- BPNT2 (3'(2'), 5'-bisphosphate nucleotidase 2)
- YBX1 (Y-box binding protein 1)
- SRGAP1 (SLIT-ROBO Rho GTPase activating protein 1)
- MAP4K4 (mitogen-activated protein kinase kinase kinase kinase 4)
- IMMP2L (inner mitochondrial membrane peptidase subunit 2)
- NCEH1 (neutral cholesterol ester hydrolase 1)
- MGAT5 (alpha-1,6-mannosylglycoprotein 6-beta-N-acetylglucosaminyltransferase)
- SERINC3 (serine incorporator 3)
- NR4A1 (nuclear receptor subfamily 4 group A member 1)
- ZSWIM6 (zinc finger SWIM-type containing 6)
- CENPE (centromere protein E)
- RPL7 (ribosomal protein L7)
- ACIN1 (apoptotic chromatin condensation inducer 1)
- NPM1 (nucleophosmin 1)
- CTNND1 (catenin delta 1)
- PPP4R3A (protein phosphatase 4 regulatory subunit 3A)
- GCNT2 (glucosaminyl (N-acetyl) transferase 2 (I blood group))
- NCOA1 (nuclear receptor coactivator 1)
- RAB10 (RAB10, member RAS oncogene family)
- MYH9 (myosin heavy chain 9)
- SMYD3 (SET and MYND domain containing 3)
- SAMD4A (sterile alpha motif domain containing 4A)
- RCOR1 (REST corepressor 1)
- CBFB (core-binding factor subunit beta)
- BMP6 (bone morphogenetic protein 6)
- ATXN1 (ataxin 1)
- GOLGB1 (golgin B1)
- PHF3 (PHD finger protein 3)
- GPHN (gephyrin)
- TASOR2 (transcription activation suppressor family member 2)
- SVIL (supervillin)
- EXOC6B (exocyst complex component 6B)
- DLGAP5 (DLG associated protein 5)
- BTG1 (BTG anti-proliferation factor 1)
- SGO2 (shugoshin 2)
- APP (amyloid beta precursor protein)
- PPP2R5C (protein phosphatase 2 regulatory subunit B'gamma)
- MBTPS1 (membrane bound transcription factor peptidase, site 1)
- BUB1 (BUB1 mitotic checkpoint serine/threonine kinase)
- GMDS (GDP-mannose 4,6-dehydratase)
- PRPF3 (pre-mRNA processing factor 3)
- ANKRD17 (ankyrin repeat domain 17)
- ROBO2 (roundabout guidance receptor 2)
- NCAPD2 (non-SMC condensin I complex subunit D2)
- SPRED2 (sprouty related EVH1 domain containing 2)
